# ZNF610

Organism: Homo sapiens
Source: CM4AI KOLF21J CRISPRi Gene Perturbation Atlas, Harmonizome

Up-regulated genes (247):
ABCC11, ACADL, ACP4, ACSL5, ACTL10, ACY3, ADAD1, ADAMTSL2, AGBL4, AGT, ALAS2, ALDOB, AMHR2, ANXA2R, APOBEC1, APOBEC3H, APOC2, AQP7, ARHGAP36, ATOH7, ATOH8, ATP8B4, BLMH, BOLL, BTNL9,
C11orf24, C16orf82, C1GALT1C1L, C3orf22, C9orf72, CABCOCO1, CALHM5, CALML6, CAPN9, CATIP, CCDC27, CCDC83, CDHR4, CDK20, CDK5R2, CEACAM16, CELA3A, CELA3B, CGNL1, CIMAP1D, CIMIP4, CIROP, CLCN1, CLEC14A, CLEC18B,
CNTN6, COL21A1, CPED1, CPLX1, CSRNP2, CSTA, CXorf58, CYP3A4, DAW1, DCAF8L2, DNAJB13, DRD3, DUSP29, EDAR, EIF4EBP3, ERVW-1, ESPNL, EXOC3L1, FAM186A, FAM86B2, FBXO40, FGFBP2, FGR, FMO2, FOXD4L5,
FOXP3, FRAS1, FRMPD2, FXYD3, GADL1, GFRA3, GGT5, GIPC3, GJA3, GJB1, GJB3, GNA15, GNL3, GYPB, GYS2, H3-7, HACD2, HIRA, HNRNPH3, HORMAD1, HRCT1, ICAM5, IFI27, IP6K3, IRF4,
KCNJ4, KCNK4, KCNK7, KCNK9, KIAA2013, KLB, KLF2, KLHL20, KLK15, KPNA1, KRT222, LIX1, LMNTD1, LOC114841035, LORICRIN, LRRC10B, LRRC71, LRRC72, LRRC74A, LRTM3, LZTS1, MAEL, MBIP, MBOAT4, MDFIC2,
MEIKIN, MFAP5, MKKS, MORC1, MPP4, MRPS7, MTTP, MUCL1, MYBPHL, MYL7, MYO9A, MYOF, NEK3, NHLH1, NOL4, NOTCH2NLB, NPAS4, NPFF, NPFFR1, NPSR1, NR4A3, NXPE2, NXPH3, OC90, OCSTAMP,
OPRK1, OR1R1, OR2AT4, OR2B6, OR2L5, OR51M1, OSGIN1, OTOP2, OXT, PADI6, PAK2, PATE2, PCDHB14, PF4V1, PITX2, PKN2, PLA2G10, PLCD1, PLIN1, PNLIPRP3, POLR1A, POTEG, PPAN, PPM1H, PPP1R3A,
PRCD, PRG2, PRH2, PRMT1, PRR4, PTGER2, RAB32, RASSF10, RIPPLY2, RPL3L, RTP3, S100A2, S100A9, SACS, SASH3, SCGB1A1, SEL1L2, SEMG1, SGCG, SHISA4, SI, SLC12A8, SLC46A2, SLC5A11, SLC6A1,
SLC6A17, SLC6A18, SLC6A20, SLIT3, SMIM36, SMPX, SORD, SP9, SPDYC, SPDYE9, SPEF1, SPINK4, SRPK3, STK17B, STPG3, SUCLG2, SULT2A1, TARM1, TEX12, TEX29, TEX35, THSD8, TLR4, TM4SF1, TMEM150C,
TMEM212, TMPRSS11F, TMPRSS3, TNFSF10, TNN, TNNI1, TOPORS, TP53, TPPP, TRAK2, TRIM15, TTC29, TXNDC8, VNN1, VSTM2A, VTN, XRCC4, ZACN, ZNF32, ZNF556, ZNF708, ZNF862
